# guanfacine-1279

Organism: Homo sapiens
Source: Harmonizome dataset CMAP Signatures of Differentially Expressed Genes for Small Molecules
Set type: small molecule perturbation
Association: gene-small molecule associations by differential expression of gene following small molecule perturbation
Measurement: gene expression by microarray

Increased expression (100):
APOL2, APP, BABAM2, C2CD2L, CDC14A, CDC42BPA, CLN5, CLSPN, COQ7, CRADD, CRIM1, CSNK1E, DCAF11, DENND4A, DNAJC16, DNAL4, DUSP6, EML3, EPHB3, EPHB6, ERMAP, FCAR, FECH, G0S2, GABARAPL1,
GATB, GOSR2, H1-4, H2AX, H2BC10, HCFC1R1, HDGFL3, HIRA, HNRNPA3P1, HRAS, IQCK, IRGQ, LSM14B, LTBP3, LZTS3, MAP4, MAPK7, MED16, METTL2B, MICB, MLLT10, MLLT3, MPP3, MTARC1, MTARC2,
MYO1C, MYOZ3, NDUFA7, NDUFB7, NLRP3, NOL6, NOTCH2, NPIPB3, NT5DC3, P2RY4, PFDN6, PIR, PPARD, PPIP5K1, PRKRIP1, PTAFR, RETN, RFTN1, RGL1, RRN3, RRP1B, SDHB, SENP3, SETD6, SGSM3,
SHANK2, SIN3B, SIRT5, SLC19A1, SNAPC3, SPATA2L, SULT1A2, TAF15, TAOK3, TBCCD1, TEDC2, TLE3, TMEM63A, TNFRSF12A, TRAF3, TRAPPC14, TST, TUT4, TXNL4A, UPK3A, URGCP, VN1R1, WDTC1, ZBTB43, ZNF248

Decreased expression (100):
- SMYD3 (SET and MYND domain containing 3)
- ZNF701 (zinc finger protein 701)
- PGPEP1 (pyroglutamyl-peptidase I)
- CYBRD1 (cytochrome b reductase 1)
- SLC10A3 (solute carrier family 10 member 3)
- RCBTB2 (RCC1 and BTB domain containing protein 2)
- KAT2A (lysine acetyltransferase 2A)
- MOSPD3 (motile sperm domain containing 3)
- NPLOC4 (NPL4 homolog, ubiquitin recognition factor)
- ARMC6 (armadillo repeat containing 6)
- PIM2 (Pim-2 proto-oncogene, serine/threonine kinase)
- PYCR1 (pyrroline-5-carboxylate reductase 1)
- ZNF134 (zinc finger protein 134)
- SARS2 (seryl-tRNA synthetase 2, mitochondrial)
- GPR183 (G protein-coupled receptor 183)
- GJA1 (gap junction protein alpha 1)
- NT5M (5',3'-nucleotidase, mitochondrial)
- KATNIP (katanin interacting protein)
- RHBDF1 (rhomboid 5 homolog 1)
- CHMP1A (charged multivesicular body protein 1A)
- RNF2 (ring finger protein 2)
- GUF1 (GTP binding elongation factor GUF1)
- STEEP1 (STING1 ER exit protein 1)
- MTHFS (methenyltetrahydrofolate synthetase)
- ZNF345 (zinc finger protein 345)
- APOBEC3B (apolipoprotein B mRNA editing enzyme catalytic subunit 3B)
- PLCB3 (phospholipase C beta 3)
- ZNF350 (zinc finger protein 350)
- TMEM242 (transmembrane protein 242)
- EEF2KMT (eukaryotic elongation factor 2 lysine methyltransferase)
- ASGR2 (asialoglycoprotein receptor 2)
- VILL (villin like)
- MGMT (O-6-methylguanine-DNA methyltransferase)
- TRPS1 (transcriptional repressor GATA binding 1)
- FAM86B1 (family with sequence similarity 86 member B1 (gene/pseudogene))
- DEPTOR (DEP domain containing MTOR interacting protein)
- INPP5F (inositol polyphosphate-5-phosphatase F)
- USB1 (U6 snRNA biogenesis phosphodiesterase 1)
- POMT1 (protein O-mannosyltransferase 1)
- MRPL2 (mitochondrial ribosomal protein L2)
- VASP (vasodilator stimulated phosphoprotein)
- UBE2NL (ubiquitin conjugating enzyme E2 N like (gene/pseudogene))
- CLEC7A (C-type lectin domain containing 7A)
- USP20 (ubiquitin specific peptidase 20)
- PPFIA4 (PPFI scaffold protein A4)
- PCBD1 (pterin-4 alpha-carbinolamine dehydratase 1)
- FBRS (fibrosin)
- NBAS (NBAS subunit of NRZ tethering complex)
- ZNF862 (zinc finger protein 862)
- TGFBRAP1 (transforming growth factor beta receptor associated protein 1)
- MNT (MAX network transcriptional repressor)
- ACTR8 (actin related protein 8)
- WNT10B (Wnt family member 10B)
- KBTBD4 (kelch repeat and BTB domain containing 4)
- ECI2 (enoyl-CoA delta isomerase 2)
- ARHGEF1 (Rho guanine nucleotide exchange factor 1)
- ANKHD1 (ankyrin repeat and KH domain containing 1)
- EXOC5 (exocyst complex component 5)
- FAM222B (family with sequence similarity 222 member B)
- VNN2 (vanin 2)
- TOLLIP (toll interacting protein)
- RAB5B (RAB5B, member RAS oncogene family)
- HMCES (5-hydroxymethylcytosine binding, ES cell specific)
- ZNF37BP (zinc finger protein 37B, pseudogene)
- DDX60 (DExD/H-box helicase 60)
- CEBPE (CCAAT enhancer binding protein epsilon)
- GPRC5C (G protein-coupled receptor class C group 5 member C)
- NIPSNAP2 (nipsnap homolog 2)
- TPRA1 (transmembrane protein adipocyte associated 1)
- RNASEL (ribonuclease L)
- TINF2 (TERF1 interacting nuclear factor 2)
- PUS7L (pseudouridine synthase 7 like)
- KMT5A (lysine methyltransferase 5A)
- DVL1 (dishevelled segment polarity protein 1)
- KIF1B (kinesin family member 1B)
- AMPD2 (adenosine monophosphate deaminase 2)
- STEAP3 (STEAP3 metalloreductase)
- UQCR10 (ubiquinol-cytochrome c reductase, complex III subunit X)
- TLR4 (toll like receptor 4)
- TM7SF2 (transmembrane 7 superfamily member 2)
- KDM5C (lysine demethylase 5C)
- NDUFA1 (NADH:ubiquinone oxidoreductase subunit A1)
- SLPI (secretory leukocyte peptidase inhibitor)
- ERN2 (endoplasmic reticulum to nucleus signaling 2)
- STX5 (syntaxin 5)
- CNN2 (calponin 2)
- ZNF35 (zinc finger protein 35)
- XAB2 (XPA binding protein 2)
- ZNF280D (zinc finger protein 280D)
- DZANK1 (double zinc ribbon and ankyrin repeat domains 1)
- GAMT (guanidinoacetate N-methyltransferase)
- KLHL12 (kelch like family member 12)
- ZNF669 (zinc finger protein 669)
- KLHL21 (kelch like family member 21)
- TNNT1 (troponin T1, slow skeletal type)
- SIGIRR (single Ig and TIR domain containing)
- NAA80 (N-alpha-acetyltransferase 80, NatH catalytic subunit)
- KCTD15 (potassium channel tetramerization domain containing 15)
- SUPT5H (SPT5 homolog, DSIF elongation factor subunit)
- DNAAF2 (dynein axonemal assembly factor 2)
